Gene list: BRD-K75302809_-666_HT29_6.0_h_10.0_um
Species: Homo sapiens
Database: Harmonizome dataset LINCS L1000 CMAP Signatures of Differentially Expressed Genes for Small Molecules
Set type: small molecule perturbation
Association: gene-small molecule associations by differential expression of gene following small molecule perturbation
Measurement: gene expression by L1000 assay

Increased expression (77):
- 1060P11.3
- ADI1 (acireductone dioxygenase 1)
- ANXA3 (annexin A3)
- APOD (apolipoprotein D)
- AREG (amphiregulin)
- ARPP19 (cAMP regulated phosphoprotein 19)
- ATP6V1G1 (ATPase H+ transporting V1 subunit G1)
- C6orf62 (chromosome 6 open reading frame 62)
- CAPRIN2 (caprin family member 2)
- CCDC47 (coiled-coil domain containing 47)
- CCNB2 (cyclin B2)
- CD59 (CD59 molecule (CD59 blood group))
- CDKN1B (cyclin dependent kinase inhibitor 1B)
- CHMP4A (charged multivesicular body protein 4A)
- CRYZ (crystallin zeta)
- DCK (deoxycytidine kinase)
- DDX42 (DEAD-box helicase 42)
- DEGS1 (delta 4-desaturase, sphingolipid 1)
- DLD (dihydrolipoamide dehydrogenase)
- DNAJB1 (DnaJ heat shock protein family (Hsp40) member B1)
- DST (dystonin)
- EBNA1BP2 (EBNA1 binding protein 2)
- EGFR (epidermal growth factor receptor)
- G0S2 (G0/G1 switch 2)
- G3BP1 (G3BP stress granule assembly factor 1)
- G3BP2 (G3BP stress granule assembly factor 2)
- GTPBP8 (GTP binding protein 8)
- HOXA10 (homeobox A10)
- HPRT1 (hypoxanthine phosphoribosyltransferase 1)
- IFT25 (intraflagellar transport 25)
- IGF1 (insulin like growth factor 1)
- IGF1R (insulin like growth factor 1 receptor)
- IMPA1 (inositol monophosphatase 1)
- ITGB5 (integrin subunit beta 5)
- KIF2C (kinesin family member 2C)
- KRT14 (keratin 14)
- KRT15 (keratin 15)
- LCN2 (lipocalin 2)
- LSM6 (LSM6 homolog, U6 small nuclear RNA and mRNA degradation associated)
- LXN (latexin)
- LYPLA1 (lysophospholipase 1)
- MAN1A1 (mannosidase alpha class 1A member 1)
- MARCKSL1 (MARCKS like 1)
- MGLL (monoglyceride lipase)
- MPZL1 (myelin protein zero like 1)
- NAMPT (nicotinamide phosphoribosyltransferase)
- NANS (N-acetylneuraminate synthase)
- NRIP1 (nuclear receptor interacting protein 1)
- NUP62 (nucleoporin 62)
- OLFM4 (olfactomedin 4)
- OSBPL8 (oxysterol binding protein like 8)
- PPAT (phosphoribosyl pyrophosphate amidotransferase)
- PRPF4 (pre-mRNA splicing tri-snRNP complex factor PRPF4)
- PSMG1 (proteasome assembly chaperone 1)
- PTGDS (prostaglandin D2 synthase)
- PTN (pleiotrophin)
- PTP4A2 (protein tyrosine phosphatase 4A2)
- RAB40B (RAB40B, member RAS oncogene family)
- RECQL (RecQ like helicase)
- RHOBTB3 (Rho related BTB domain containing 3)
- RNF6 (ring finger protein 6)
- RPS11 (ribosomal protein S11)
- S100A13 (S100 calcium binding protein A13)
- SFN (stratifin)
- SMS (spermine synthase)
- SRPK2 (SRSF protein kinase 2)
- SSR1 (signal sequence receptor subunit 1)
- TM4SF1 (transmembrane 4 L six family member 1)
- TMEM165 (transmembrane protein 165)
- TOP2A (DNA topoisomerase II alpha)
- TPR (translocated promoter region, nuclear basket protein)
- TSNAX (translin associated factor X)
- TVP23B (trans-golgi network vesicle protein 23 homolog B)
- UFM1 (ubiquitin fold modifier 1)
- USP1 (ubiquitin specific peptidase 1)
- USP22 (ubiquitin specific peptidase 22)
- XBP1 (X-box binding protein 1)

Decreased expression (25):
- AKR1C3 (aldo-keto reductase family 1 member C3)
- ALDH1A1 (aldehyde dehydrogenase 1 family member A1)
- BCHE (butyrylcholinesterase)
- CA2 (carbonic anhydrase 2)
- CA9 (carbonic anhydrase 9)
- CALR (calreticulin)
- CDH1 (cadherin 1)
- CLDN18 (claudin 18)
- CTNNB1 (catenin beta 1)
- CTSE (cathepsin E)
- ELANE (elastase, neutrophil expressed)
- F2RL1 (F2R like trypsin receptor 1)
- GAL (galanin and GMAP prepropeptide)
- GRB7 (growth factor receptor bound protein 7)
- HADHA (hydroxyacyl-CoA dehydrogenase trifunctional multienzyme complex subunit alpha)
- IGFBP2 (insulin like growth factor binding protein 2)
- LDOC1 (LDOC1 regulator of NFKB signaling)
- MAN2A1 (mannosidase alpha class 2A member 1)
- NID1 (nidogen 1)
- PGC (progastricsin)
- SCD (stearoyl-CoA desaturase)
- SPON1 (spondin 1)
- SRC (SRC proto-oncogene, non-receptor tyrosine kinase)
- WNT5A (Wnt family member 5A)
- XIST (X inactive specific transcript)
